Organism: Homo sapiens
Source: Enrichr library LINCS L1000 Chem Pert
Set type: genes differentially expressed after treatment with a drug or compound
Resource: https://clue.io/

Up-regulated or higher (171):
AASS, ABCD3, ACOX3, ADAMTS7, ADH1B, ADH5, AGRN, AKAP9, ALDH1A3, ANKRD10, ANKRD36BP2, AOX1, AP3S2, APBA1, APOF, ARHGAP19, ARHGAP33, ARHGAP35, ARIH1, ARL6IP1, ASIC2, ATG13, ATP6V0A1, AURKA, BATF,
BCL7C, BCLAF1, BMP10, BSPRY, BTF3P11, BZW1, C11orf71, C1orf116, C1orf35, C5, CALU, CAP2, CAPN10, CARMIL1, CASP1, CCDC25, CCDC59, CCND2, CCR9, CD44, CDC42, CDC45, CEP104, CEP72, CEP76,
CHMP6, CIAO3, CIB2, CLDN15, CLEC16A, CLPX, COCH, COL11A2, CYP51A1, DDX28, DICER1, DMWD, DSG2, DYRK2, DYSF, E2F3, ECPAS, EDA, EI24, ELF5, EN1, EPHX2, EPOR, ERG, EZH2,
FBL, FBXO28, FGA, FOXC2, FRY, GK2, GRN, GTF2E2, H2BC4, HCG4B, HEMK1, HNF4G, HSP90B1, HSPH1, IGFBP1, IGHM, IL17RC, INKA2, IPO13, IQCH, ISYNA1, ITM2B, KANSL2, KCNN4, KIAA0319L,
KIF18B, KLHL21, KLHL26, LAP3, LDAH, LHFPL6, LIMCH1, LONP2, LRFN4, LRTM1, MAB21L1, MAU2, MBNL1, MELK, MSRA, MYOZ2, NABP1, NOTCH1, NPEPL1, NPTN, NPTX1, NPY, NR2E3, NREP, NUSAP1,
ODR4, OR10H2, OR1D2, P4HA2, PAGR1, PAX8, PKLR, POLD4, POLR2B, PPID, PPIL2, PPP2R2D, PRCP, PTK2B, PTPN14, PTPRF, PVR, RAB2A, RAD50, REEP4, REG1CP, RFC2, RGS5, RHOV, RPA1,
RREB1, SBSPON, SLC14A2, SMYD3, SOX11, SZRD1, TADA3, TAF1A, TCP10L3, TGFB2, TLCD3A, TMEM97, UBE3B, UTP14A, WNT7A, WSB2, XK, ZFAND5, ZNF10, ZNF512B, ZNF586

Down-regulated or lower (76):
- ACAA2 (acetyl-CoA acyltransferase 2)
- ADAM28 (ADAM metallopeptidase domain 28)
- AGR2 (anterior gradient 2, protein disulphide isomerase family member)
- AIF1 (allograft inflammatory factor 1)
- AKR1A1 (aldo-keto reductase family 1 member A1)
- ALDH3B1 (aldehyde dehydrogenase 3 family member B1)
- AOX1 (aldehyde oxidase 1)
- APBB2 (amyloid beta precursor protein binding family B member 2)
- API5 (apoptosis inhibitor 5)
- ARHGEF7 (Rho guanine nucleotide exchange factor 7)
- ASAP3 (ArfGAP with SH3 domain, ankyrin repeat and PH domain 3)
- ATP6V1F (ATPase H+ transporting V1 subunit F)
- ATXN10 (ataxin 10)
- ATXN7L1 (ataxin 7 like 1)
- AURKA (aurora kinase A)
- BBIP1 (BBSome interacting protein 1)
- C14orf93 (chromosome 14 open reading frame 93)
- CA4 (carbonic anhydrase 4)
- CAD (carbamoyl-phosphate synthetase 2, aspartate transcarbamylase, and dihydroorotase)
- CCL18 (C-C motif chemokine ligand 18)
- CEBPE (CCAAT enhancer binding protein epsilon)
- CEP97 (centrosomal protein 97)
- CLINT1 (clathrin interactor 1)
- CRB1 (crumbs cell polarity complex component 1)
- CREBBP (CREB binding lysine acetyltransferase)
- CUL9 (cullin 9)
- CYP11A1 (cytochrome P450 family 11 subfamily A member 1)
- DHRS3 (dehydrogenase/reductase 3)
- DIPK2B (divergent protein kinase domain 2B)
- DLEC1 (DLEC1 cilia and flagella associated protein)
- DNPH1 (2'-deoxynucleoside 5'-phosphate N-hydrolase 1)
- ELAVL4 (ELAV like RNA binding protein 4)
- ERGIC3 (ERGIC and golgi 3)
- FEV (FEV transcription factor, ETS family member)
- FKBP14 (FKBP prolyl isomerase 14)
- FZD7 (frizzled class receptor 7)
- G6PC2 (glucose-6-phosphatase catalytic subunit 2)
- GABBR2 (gamma-aminobutyric acid type B receptor subunit 2)
- GATM (glycine amidinotransferase)
- GNPAT (glyceronephosphate O-acyltransferase)
- GPAA1 (glycosylphosphatidylinositol anchor attachment 1)
- HDC (histidine decarboxylase)
- HOMER2 (homer scaffold protein 2)
- IFNA2 (interferon alpha 2)
- INF2 (inverted formin 2)
- ING1 (inhibitor of growth family member 1)
- INPP1 (inositol polyphosphate-1-phosphatase)
- KAZN (kazrin, periplakin interacting protein)
- KBTBD2 (kelch repeat and BTB domain containing 2)
- KCNK15 (potassium two pore domain channel subfamily K member 15)
- KIF5B (kinesin family member 5B)
- KNOP1 (lysine rich nucleolar protein 1)
- KRT4 (keratin 4)
- MAMLD1 (mastermind like domain containing 1)
- MVB12B (multivesicular body subunit 12B)
- NAV2 (neuron navigator 2)
- NCK2 (NCK adaptor protein 2)
- NIBAN1 (niban apoptosis regulator 1)
- NPRL3 (NPR3 like, GATOR1 complex subunit)
- OR10J1 (olfactory receptor family 10 subfamily J member 1)
- P3H2 (prolyl 3-hydroxylase 2)
- PFKL (phosphofructokinase, liver type)
- PMS2P3 (PMS1 homolog 2, mismatch repair system component pseudogene 3)
- PREPL (prolyl endopeptidase like)
- PRPF3 (pre-mRNA processing factor 3)
- QTGAL (queuosine-tRNA galactosyltransferase)
- RADX (RPA1 related single stranded DNA binding protein, X-linked)
- RPA1 (replication protein A1)
- RRN3 (RNA polymerase I transcription factor RRN3)
- SNHG20 (small nucleolar RNA host gene 20)
- TMEM132A (transmembrane protein 132A)
- TMEM165 (transmembrane protein 165)
- YRDC (yrdC N6-threonylcarbamoyltransferase domain containing)
- ZNF821 (zinc finger protein 821)
- ZNF83 (zinc finger protein 83)
- ZNF862 (zinc finger protein 862)

Set: CPC006 MDST8 6H-BRD-K92317137-10.0
